Organism: Homo sapiens
Source: Harmonizome dataset Tahoe Therapeutics Tahoe 100M Perturbation Atlas
Set type: drug perturbation
Association: gene-drug perturbation associations by differential expression of gene following drug perturbation
Measurement: gene expression by RNA-seq

Increased expression (100):
- INHBA (inhibin subunit beta A)
- STC1 (stanniocalcin 1)
- EIF1 (eukaryotic translation initiation factor 1)
- HDAC4 (histone deacetylase 4)
- EGFR (epidermal growth factor receptor)
- HMGA2 (high mobility group AT-hook 2)
- LMAN1 (lectin, mannose binding 1)
- NALF1 (NALCN channel auxiliary factor 1)
- CNKSR3 (CNKSR family member 3)
- ESYT2 (extended synaptotagmin 2)
- GPRC5A (G protein-coupled receptor class C group 5 member A)
- RBM39 (RNA binding motif protein 39)
- KLF6 (KLF transcription factor 6)
- ROBO2 (roundabout guidance receptor 2)
- ZFAND3 (zinc finger AN1-type containing 3)
- TMSB4X (thymosin beta 4 X-linked)
- MAML2 (mastermind like transcriptional coactivator 2)
- MMAB (metabolism of cobalamin associated B)
- RUNX1 (RUNX family transcription factor 1)
- RAB7A (RAB7A, member RAS oncogene family)
- HIPK2 (homeodomain interacting protein kinase 2)
- CLTC (clathrin heavy chain)
- DSPP (dentin sialophosphoprotein)
- TRIO (trio Rho guanine nucleotide exchange factor)
- FOXJ3 (forkhead box J3)
- STT3B (STT3 oligosaccharyltransferase complex catalytic subunit B)
- RPS3 (ribosomal protein S3)
- HLA-B (major histocompatibility complex, class I, B)
- LRP12 (LDL receptor related protein 12)
- SAMD4A (sterile alpha motif domain containing 4A)
- ADAMTS6 (ADAM metallopeptidase with thrombospondin type 1 motif 6)
- ERRFI1 (ERBB receptor feedback inhibitor 1)
- RPL34 (ribosomal protein L34)
- CEMIP (cell migration inducing hyaluronidase 1)
- DCBLD2 (discoidin, CUB and LCCL domain containing 2)
- BPTF (bromodomain PHD finger transcription factor)
- ZMYM2 (zinc finger MYM-type containing 2)
- ITGA6 (integrin subunit alpha 6)
- SENP5 (SUMO specific peptidase 5)
- MAP4K5 (mitogen-activated protein kinase kinase kinase kinase 5)
- PAFAH1B1 (platelet activating factor acetylhydrolase 1b regulatory subunit 1)
- ARHGAP26 (Rho GTPase activating protein 26)
- TBL1XR1 (TBL1X/Y related 1)
- CTBP2 (C-terminal binding protein 2)
- MORF4L2 (mortality factor 4 like 2)
- CTNND1 (catenin delta 1)
- ADAM9 (ADAM metallopeptidase domain 9)
- IER3 (immediate early response 3)
- MACC1 (MET transcriptional regulator MACC1)
- RPS24 (ribosomal protein S24)
- LMO7 (LIM domain 7)
- LIMCH1 (LIM and calponin homology domains 1)
- MARCKS (myristoylated alanine rich protein kinase C substrate)
- GCC2 (GRIP and coiled-coil domain containing 2)
- PRKCA (protein kinase C alpha)
- TCF7L2 (transcription factor 7 like 2)
- ANKRD11 (ankyrin repeat domain 11)
- PITPNC1 (phosphatidylinositol transfer protein cytoplasmic 1)
- ZMYND8 (zinc finger MYND-type containing 8)
- RPL11 (ribosomal protein L11)
- MYO9A (myosin IXA)
- EZR (ezrin)
- ALCAM (activated leukocyte cell adhesion molecule)
- BTBD9 (BTB domain containing 9)
- NAV2 (neuron navigator 2)
- TXNIP (thioredoxin interacting protein)
- ADAM10 (ADAM metallopeptidase domain 10)
- SOX4 (SRY-box transcription factor 4)
- MAP4 (microtubule associated protein 4)
- SLC2A1 (solute carrier family 2 member 1)
- CMIP (c-Maf inducing protein)
- MACF1 (microtubule actin crosslinking factor 1)
- CAMK2D (calcium/calmodulin dependent protein kinase II delta)
- RAB6A (RAB6A, member RAS oncogene family)
- EIF2AK2 (eukaryotic translation initiation factor 2 alpha kinase 2)
- MYOF (myoferlin)
- INPP4B (inositol polyphosphate-4-phosphatase type II B)
- IMMP2L (inner mitochondrial membrane peptidase subunit 2)
- COPA (coat protein complex I subunit alpha)
- NR3C1 (nuclear receptor subfamily 3 group C member 1)
- ACTN4 (actinin alpha 4)
- OSBPL9 (oxysterol binding protein like 9)
- LSAMP (limbic system associated membrane protein)
- RPS8 (ribosomal protein S8)
- TTC3 (tetratricopeptide repeat domain 3)
- ELF2 (E74 like ETS transcription factor 2)
- NKD1 (NKD inhibitor of Wnt signaling pathway 1)
- RAPGEF6 (Rap guanine nucleotide exchange factor 6)
- RPL18 (ribosomal protein L18)
- HSP90B1 (heat shock protein 90 beta family member 1)
- MIER1 (MIER1 transcriptional regulator)
- RAD51B (RAD51 paralog B)
- SMYD3 (SET and MYND domain containing 3)
- FLNB (filamin B)
- RPL26 (ribosomal protein L26)
- CXCL8 (C-X-C motif chemokine ligand 8)
- CNOT2 (CCR4-NOT transcription complex subunit 2)
- VDAC1 (voltage dependent anion channel 1)
- TOP1 (DNA topoisomerase I)
- RPL4 (ribosomal protein L4)

Decreased expression (100):
GAPDH, HSPA5, MAP4K4, PABPC1, MYO1E, POTEF, TMSB10, MDM2, ERO1A, HNRNPU, NDRG1, RICTOR, RNF145, HNRNPC, IGFBP3, SPAG9, ARID4B, SPARC, FTL, HBP1, FNDC3B, CCNI, TXNRD1, ZC3HAV1, ADAM17,
S100A10, KDM5B, GRB10, NF1, MKLN1, FN1, P4HA1, RLF, BTAF1, GSK3B, TPR, CD109, NAMPT, RABGEF1, PTK2, RPL21, LAMC2, KLHL24, FBXO11, NFKBIZ, PDIA3, CAPZA1, MYO1D, RRBP1, ACTG1,
PTPRJ, ARPC2, RNF24, JMJD1C, ADNP, KRT17, RPS27, FMN1, RPL12, ROCK1, HSP90AA1, PHIP, EXT1, TAX1BP1, ATP11B, MBNL1, ENO1, EXOC4, ANKRD17, USP3, FOXO3, NT5C2, UBE2B, PTPRM, RBM25,
HSP90AB1, RAB1A, RPS14, PPP1R12B, RAB5A, AGAP1, RPLP1, RAB10, TMOD3, RTN4, COG5, S100A6, PTGES2, NEDD4L, SENP6, AUTS2, DNAJC1, KMT2C, PRRC2B, ARHGAP21, RPS15, UBE2G1, RYBP, RERE, ETNK1

Set: Dorzolamide (hydrochloride)_NCI-H2122
Dorzolamide (hydrochloride) perturbation in NCI-H2122 cell line (Tahoe Therapeutics)
